Co-Administration Propionate Protocatechuic Dha-Specific GSE147718 3
Homo sapiens, Enrichr library RNAseq Automatic GEO Signatures Human

Study: GSE147718
Set type: genes differentially expressed between conditions of a GEO RNA-seq study

Up-regulated or higher (250):
COA1, ELOB, REEP2, LSM4, LSM6, RTRAF, RPL35A, SPINDOC, RPL11, GEMIN7, RPS11, TMEM37, TNK1, SLC67A1-AS, PITX1, MRPL2, DUS1L, BHMT2, RPS2P46, RDH5, TOMM7, NOP16, DOHH, ST3GAL4, POLR2L,
OXNAD1, SPECC1L-ADORA2A, ATP5PF, ZNF205, RPL26, SNAPIN, ROMO1, CFAP70, RP3-461F17.3, DDX41, FDXR, TMEM205, TEX35, RAD51C, SLBP, ZNF32, C1orf159, RP1-152L7.5, C19orf33, NICN1, C6orf132, ERP29, HSD17B4, ABHD5, CHURC1,
C4B, NUFIP1, CNPY4, PTMA, RP4-756H11.5, ARHGEF34P, TOE1, SESN2, COX6A1, NDUFB3, ABHD14A, MYPOP, CBS, MT1A, RPL36AL, ZNF473, MRPL28, RPL41, NBPF25P, KCNN2, GGCT, CES1, HSPE1, THYN1, MEA1,
BCKDHA, ZNF688, RPS15, TIMM13, RPL36, SMIM11B, CPLX2, UQCC3, MRPS34, NSUN5, RPL36A, NDUFAF8, CCDC107, GPX2, SPP1, SNRNP70, AP000350.10, ANKRD65, PIMREG, MNAT1, AL513523.2, PIGQ, CDHR5, MACIR, RP1-241P17.4,
METTL26, CTD-3138B18.4, RER1, AURKAIP1, ARL2, TTC4, DDX55, CREB3L3, RPS27, FABP5P7, GSTA1, PPDPF, EEF1A1P4, ATP5MJ, LRWD1, NFS1, PEX39, ZNF771, FBXO2, FAM3C2P, AL513523.1, ZFP69B, PKIG, COL18A1, SLX9,
TMEM120A, IFT70B, KBTBD8, TRABD, MED18, EFNB1, FGFBP3, TOMM40, HNRNPA3P6, RP11-51F16.8, RALY, MT2A, PFDN5, LANCL2, FTH1P7, MRPS26, RPS25, GPC4, TAF15, AATF, DDX10, EMC6, PSMB10, AFG2B, LYAR,
OGFR, EML5, PAFAH1B3, SLC34A3, POLR2J, NOC4L, RUMY2, C8B, SH2D3A, TRMT6, ITGB1BP1, RUVBL2, PDXP, RPP21, FOSL1, MRPL34, CARD9, SH2D2A, RP4-539M6.19, UBE2SP2, RPSAP53, IFRD1, RPLP0P6, PPIE, C1orf35,
POLR1H, SNRPF, SQSTM1, HNRNPU, ACADVL, UTP4, UBE2J2, DNAJC17, MICOS13, NDUFB7, TSLIG1, SNRPD3, MRPL20, RPL28, BCL7C, NCBP2AS2, PBDC1, SH3GL1, ZBTB7B, PPP1R16A, FN3KRP, DBNDD1, FKBP2, PAAF1, PSENEN,
SAFB2, RP11-1415C14.4, PET100, RBMX2, SHLD2P1, C11orf98, RRS1, SOD1, RARRES2, AC005943.2, NOP10, CDO1, PPIH, ZNF350, PCDHB16, INO80B-WBP1, CDC7, IMMP2L, NAA38, STRA13, TMEM51, TEDC2, BORCS8-MEF2B, BUD31, ABCC3,
ANTKMT, MRPL40, CENPS-CORT, DDRGK1, VTI1B, SOX18, CPN2, NDUFB10, PPP1R14B, PMS2, RPUSD1, OSGIN1, PDLIM1, TFPT, FAM86B1, ITPKA, MT1G, HAGHL, ZNF57, CD7, COX5B, RP4-583P15.14, NOC2L, UQCRFS1, POP4

Down-regulated or lower (250):
SLC25A43, SMG1P1, KRT23, HMGCR, NEU1, MAPKBP1, CBFA2T2, ZNF284, H2AC6, TTC9, TMEM181, ARRDC3, RAB26, SPIN1, NBPF20, FADS1, ZCCHC14, ENPP1, NAP1L4P1, ACSL3, STARD4, PDP2, SHANK2, TIMM10B, RP11-726G1.1,
ZNF670, RP5-864K19.6, PLD1, LPIN1, CYP51A1, RP11-949J7.8, BTN2A3P, PSMC1P1, RP11-313P13.4, HMGCS1, FRRS1, ZDBF2, USP32P2, SMIM11, ZNF572, HAP1, RREB1, AP000275.65, ELOVL6, MYLIP, EDEM3, DEPP1, G6PC1, SQLE, PNPLA3,
ACACA, TAB3, SORL1, IL21R, LBHD1, RGPD8, AP003419.11, STAT2, TNFSF14, SPRY1, SOX4, MAB21L3, GEMIN8, ZNF776, H3C6, RIGI, IBTK, PIWIL2, TMTC4, UBASH3B, DENND2C, SYNJ2, YPEL2, TMEM135, NPPA,
LPCAT3, SLC35E3, GTF2IP12, FRY, RIOK3, AKAP12, N4BP2, CHKB-CPT1B, CRKL, TMTC1, SYDE2, ENC1, RP11-228M15.1, HLF, MPDZ, ATM, ACSL4, EPG5, FDFT1, DUSP16, BRWD3, TMX2P1, ARID5B, FDPS, ATP11A,
ENTPD7, SSR4P1, WDR37, USP13, SRP54-AS1, ELOVL5, SBF2, USP32, FASN, IDI1, HERC2P3, RAB43P1, HEATR5A, ALG14, IGFBP1, SETX, SLC50A1, ACSS2, TMEM39A, LMBR1L, ZKSCAN1, FAXDC2, ACOT9, DNAJC28, PPM1K,
SMPDL3A, WDFY3, ACLY, FAM171A1, PDE4D, CTD-2369P2.10, ARRDC2, PPP2R2C, NUAK1, GPLD1, ZNF774, SRPX2, FAM110C, CUL9, KLHL6, CACNG8, TMEM41B, CTD-2311M21.2, SYVN1, SH3PXD2A, PDPK2P, PTPN14, RDH16, DACT3, RP11-673C5.1,
CLTCL1, TSSK3, ZNF704, TUBB2B, HOOK3, TBC1D17, NT5DC3, RP11-10O17.1, COLGALT2, ABAT, ZNF8, AL022067.1, RALGAPA2, ETS1, FAM228B, PIK3C2A, RAB5B, GFPT1, RP11-163E9.2, CTD-2287O16.1, DNAAF9, RRAGB, GDNF, TSPYL2, NKAP,
KLHL15, FOXN3, BMAL1, SEC24D, CPAMD8, ERBB3, PANK3, LPAR6, SOD2, ZNF625-ZNF20, SLC9A5, MON2, RAPGEF6, KARS1P2, MSMO1, KSR1, TMEM140, ASAP2, TRIO, SACK1F, POLR2J2, IFITM1, RUSC2, PIKFYVE, MAU2,
SCD, TTPA, NPC1L1, TNFRSF10D, SZT2, LDLR, NPHP3, PI4KAP2, SPAG9, AC109486.1, PNPLA8, AHR, GCNT4, USP21, STAG3L3, CH17-64J14.4, TP53INP2, FZD4, PIK3IP1, RP11-274B21.1, YPEL3, GNE, SREBF1, RP11-407N17.3, CCDC180,
SORT1, EBP, RDH11, NDST2, SP110, CCDC9B, FLVCR1, MAP1B, ZNF445, HSD17B12, KLHL5, SSR3, FST, WASH5P, SLC30A4, GTF2IP7, CEMP1, RP11-552F3.12, ZNF620, HOXD1, SRGAP2, ALG11, RNF213, HSD17B7, CPEB4
